NAA30
Homo sapiens, CM4AI KOLF21J CRISPRi Gene Perturbation Atlas, Harmonizome

Up-regulated genes (296):
A3GALT2, ACSS1, ADAP2, ADGRG3, ADIRF, AKAP14, ANKRD53, ANKRD7, ANO3, ANXA11, AP3M1, API5, ARHGAP20, ARHGEF37, ARIH2, ARMCX6, ASB2, ASCL3, ASGR2, ASIC1, ASPG, B3GNT9, BEAN1, BHLHE40, BRI3,
C10orf67, C11orf87, C14orf93, C16orf96, C17orf78, C1orf167, C2orf78, C4orf50, C5AR1, CABCOCO1, CALR, CATSPER4, CBR1, CBY2, CCNA1, CCR3, CD200R1L, CDH22, CFI, CFP, CHCT1, CHST9, CIBAR1, CIBAR2, CIROP,
CLDN9, CLSTN3, CNBP, CNTN5, COL6A3, CORO1B, COX6C, COX7C, CPD, CR1, CRIP1, CRYBA4, CSDC2, CXCL14, CYP4Z1, CYTIP, DAGLA, DCTN6, DDX43, DHRS1, DHRS2, DPPA3, DRP2, DSG3, E2F6,
ELFN2, ELL3, ELOC, EML6, ESR1, F2, FAM131C, FAM153A, FAM180B, FAM216B, FBXO10, FCHO1, FETUB, FHL2, FMO3, FOXJ3, FOXQ1, FPGT, FTH1, FTL, GABRA2, GAD2, GAL, GALP, GCGR,
GDPD3, GIPR, GMPR2, GPAT3, GPR3, GPR78, GPX2, GRM2, GSTP1, GTSF1, GUCY1A1, GZMM, H3C12, HCLS1, HHATL, HHLA1, HIPK4, HLA-DPA1, HMSD, HNMT, HSBP1, HSP90AA1, HYAL1, IDO2, IFI30,
IKZF1, IL15RA, IL1A, IL23A, IL40, IL6, IQCC, ITGAM, ITIH4, ITIH6, KCNH3, KCNS1, KDM3B, KLB, KLRD1, KYNU, LOC122455342, LRRC66, LTK, MAGIX, MBD3, MDH2, METTL16, MFAP5, MGAM,
MGST2, MICAL2, MORN5, MPC1, MTLN, MTMR2, MUC15, MYO1G, NAPRT, NDUFB11, NICN1, NKD2, NLRP10, NOXO1, NPIPA9, NPM2, NQO1, NRGN, NSL1, NT5DC4, NWD2, OBI1, OR1C1, OR52A5, OSBPL7,
PAGE2B, PANK1, PAQR6, PARP10, PCDHAC2, PCDHGA3, PCDHGA9, PGBDF, PIERCE2, PLA2G2A, PLAGL1, POMC, PPIF, PPIL2, PPY, PRB3, PRDM16, PRSS16, PTCRA, PTGES3L, QRFP, RAB34, RAB3GAP1, RAB40AL, RAB7B,
RASSF9, RBM24, REEP5, RFPL2, RGPD3, RGR, RGSL1, RHCE, RIMBP2, RIOX1, RIPPLY2, RLN3, RNASE1, RNASE6, RNF112, RNF123, RPL28, RPS7, RPUSD2, RSAD2, RSRC2, RXRB, SAMD13, SAMD15, SCART1,
SDHAF2, SEPTIN14, SERBP1, SETBP1, SFRP1, SLC12A1, SLC14A2, SLC16A11, SLC22A25, SLC31A2, SLC44A4, SLC9A4, SLFN12L, SOX10, SPACDR, SPAG4, SPATA45, SPDYE2B, SPEGNB, SPINK1, SPN, SPRTN, ST8SIA4, TAF2, TAF4,
TAS2R30, TBCA, TBX15, TCEA3, TEKT2, TG, TGM2, THBD, TKT, TM9SF2, TMBIM1, TMCO6, TMEM204, TMEM229A, TMEM86B, TNFRSF13C, TNRC6A, TNS4, TPO, TPTE2, TRPM2, TSLP, TSPAN32, TTC21A, TUBB2A,
UBAC1, UBE2QL1, UBQLNL, UGT1A7, UPK1A, USP50, VEGFD, WDSUB1, WFDC10A, ZBTB42, ZC3H11B, ZFP92, ZMYND15, ZNF296, ZNF3, ZNF436, ZNF469, ZNF491, ZNF540, ZNF880, ZSWIM3
